# CRCGN011_HEPG2_24H:P17

Organism: Homo sapiens
Source: Harmonizome dataset Carcinogenome Chemical Perturbation Carcinogenicity Signatures
Set type: small molecule perturbation
Association: gene-small molecule perturbation associations by differential expression of gene following small molecule perturbation
Measurement: gene expression by L1000 assay

4-(4-aminobenzyl)phenylamine 1.26 um perturbation at 24 h in HEPG2 (Carcinogenome)

Increased expression (33):
MCOLN1 CHMP6 STIMATE NOTCH1 CIAO3 ABHD6 GPER1 CYCS MEST KDM5A STAT5B HYAL2 BCORL1 HDAC7 IKZF1 NOD1 TRAFD1 CD40 IKBKE INSIG1 RRS1 MAGI1 DCUN1D4 ATP6V0C CES3
CLSTN3 TMED9 OSGIN1 CHN1 NOSIP ROBO4 SPINK2 CLCN7

Decreased expression (38):
- LDHD (lactate dehydrogenase D)
- CDC20 (cell division cycle 20)
- HACD3 (3-hydroxyacyl-CoA dehydratase 3)
- POLR2I (RNA polymerase II subunit I)
- ADI1 (acireductone dioxygenase 1)
- CDKN1B (cyclin dependent kinase inhibitor 1B)
- TRIB3 (tribbles pseudokinase 3)
- MRPS2 (mitochondrial ribosomal protein S2)
- FGFR4 (fibroblast growth factor receptor 4)
- CCNB2 (cyclin B2)
- ALDH7A1 (aldehyde dehydrogenase 7 family member A1)
- FABP5 (fatty acid binding protein 5)
- VDAC1 (voltage dependent anion channel 1)
- ATP6V1D (ATPase H+ transporting V1 subunit D)
- PCNA (proliferating cell nuclear antigen)
- ZMIZ1 (zinc finger MIZ-type containing 1)
- HEATR1 (HEAT repeat containing 1)
- TCFL5 (transcription factor like 5)
- VPREB1 (V-set pre-B cell surrogate light chain 1)
- HLA-DMA (major histocompatibility complex, class II, DM alpha)
- SLC44A1 (solute carrier family 44 member 1)
- SLC14A1 (solute carrier family 14 member 1 (Kidd blood group))
- OXA1L (OXA1L mitochondrial inner membrane insertase)
- CDC25B (cell division cycle 25B)
- CCDC81 (coiled-coil domain containing 81)
- EXO5 (exonuclease 5)
- MLC1 (modulator of VRAC current 1)
- POPDC3 (popeye domain cAMP effector 3)
- VTI1B (vesicle transport through interaction with t-SNAREs 1B)
- SCIN (scinderin)
- DCBLD2 (discoidin, CUB and LCCL domain containing 2)
- NR2F6 (nuclear receptor subfamily 2 group F member 6)
- CRNN (cornulin)
- PCDHB16 (protocadherin beta 16)
- ACTC1 (actin alpha cardiac muscle 1)
- CBLL1 (Cbl proto-oncogene like 1)
- LSM14A (LSM14A mRNA processing body assembly factor)
- HS3ST3A1 (heparan sulfate-glucosamine 3-sulfotransferase 3A1)
